Organism: Mus musculus
Source: Enrichr library RummaGEO DrugPerturbations 2025
Set type: genes differentially expressed after treatment with a drug or compound
Resource: https://rummageo.com/

Up-regulated or higher (18):
- Tgfbi (transforming growth factor, beta induced)
- Alpk1 (alpha-kinase 1)
- Ttc39a (tetratricopeptide repeat domain 39A)
- Flna (filamin, alpha)
- Itih5 (inter-alpha-trypsin inhibitor, heavy chain 5)
- Pkhd1 (polycystic kidney and hepatic disease 1)
- Adamts9 (ADAM metallopeptidase with thrombospondin type 1 motif 9)
- Bicc1 (BicC family RNA binding protein 1)
- C8a (complement component 8, alpha polypeptide)
- Dynll1 (dynein light chain LC8-type 1)
- Duox2 (dual oxidase 2)
- Psma4 (proteasome subunit alpha 4)
- Spp1 (secreted phosphoprotein 1)
- Steap2 (six transmembrane epithelial antigen of prostate 2)
- Fbn1 (fibrillin 1)
- Pros1 (protein S (alpha))
- Pfkfb3 (6-phosphofructo-2-kinase/fructose-2,6-biphosphatase 3)
- Cd24a (CD24a antigen)

Down-regulated or lower (7):
- Thoc5 (THO complex 5)
- Ndst1 (N-deacetylase/N-sulfotransferase (heparan glucosaminyl) 1)
- Nampt (nicotinamide phosphoribosyltransferase)
- Chchd10 (coiled-coil-helix-coiled-coil-helix domain containing 10)
- Aldh2 (aldehyde dehydrogenase 2, mitochondrial)
- Lpcat3 (lysophosphatidylcholine acyltransferase 3)
- Ca3 (carbonic anhydrase 3)

Gene list: GSE144443 0 V 7 NICOTINAMIDE MOUSE
Study: GSE144443
